Set: HTT-ATXN1 Shared Co-Expressed Genes In HD-associated Brain Region PMID29249939
Species: Homo sapiens
Database: Enrichr library HDSigDB Human 2021
Study: PMID:29249939
Set type: gene signatures collected for Huntington's disease research
Resource: https://www.hdinhd.org/

Genes (33):
CLSTN1, PPP1R9B, RUNDC3A, DLGAP3, ACTR3B, RAB40C, MAP3K10, NSMF, DUSP14, GPR61, TMEM250, NCS1, CHN1, CAMK2A, RAB11FIP4, POLDIP2, DLGAP4, DGKZ, BZW2, RAB15, MYO5A, PPP2R2C, CAP2, CDKL5, NAGPA,
NPAS2, EXTL1, SEPTIN5, PPP1R37, RTN4RL1, DMTN, STK32C, EPHA4
